Organism: Homo sapiens
Source: Enrichr library LINCS L1000 Chem Pert
Set type: genes differentially expressed after treatment with a drug or compound
Resource: https://clue.io/

Up-regulated or higher (188):
AMDHD2 BRD3OS HNRNPDL BATF ENDOU GCFC2 DDX18 HNF4G GAPDH CLEC4A CEP76 ICAM3 DTNB ELAC2 CCHCR1 CDC40 CD44 PLCE1 CD4 ALDH3A1 ERG FBXL12 CPD KLF3-AS1 NREP
GJB5 AASS UBE2C DDX31 HHLA1 ATP5F1D REEP5 WASHC3 PRKAG2 POLD4 PTK2B ATP11A KCNA2 FN1 PHGDH CCT8 BSPRY ARHGAP19 PTPRJ NR3C1 EMC7 SIRT3 FCER1G CCL25 CACNA1I
CLDN7 CHMP6 CCR9 ARHGAP28 HNRNPAB DSG2 MAP2K2 DPM2 MTMR7 ACTG1 ZNF586 MPC2 IGHM GOLGA2 DAP EN1 KIF18B TAF4 FBL OGFOD3 CACNA1B AQP1 ADCY2 ARHGAP33 ABRAXAS2
HSPH1 RBFOX1 GPC4 FUS GALNS HDAC6 FOXC2 SKIC2 GPR22 VWA7 DLGAP2 CA12 FOXO1 EED GUCA1A HEMK1 NPM1 TCP10L3 ARL4D AKAP9 CCDC25 IGFBP2 ABCA5 CLEC16A LAP3
ALX3 ARL6IP1 APOO HCG4B ABCA6 OR10H2 BRS3 MPIG6B FNBP1 PNLIPRP2 GPR107 GYS1 RFC2 ST3GAL6 TMEM97 PAX4 ANGPTL2 CASP6 DTL HERC6 JPT2 NR0B2 ATP5MJ AKR1B1 CIAO3
KLHL21 ESR1 C2orf42 DERA NR2F6 ARHGAP35 INVS CAPRIN1 TBC1D1 CYP27B1 ITGB3 ADAMTS7 TGFB2 URI1 HADHA DICER1 ANKRD36BP2 RITA1 CMAS PLCB3 REG1CP ABCA4 KHDRBS1 DTNA UBQLN2
AP2S1 APOE BCL10 AKAP8L ANXA11 ADCYAP1 NABP1 BCKDK APEH ADH5 EGFR HSP90B1 SPAG7 AGGF1 CASP1 CYLD CALU GPATCH1 NCR3 ATXN10 OAT CCNA2 PRPF18 CFH CA4
COPZ2 KIF5C ZNF512B AGO2 ISOC1 BHLHE40 AMACR AURKA ARMC1 HAVCR1 CALM3 NUSAP1 CTF1

Down-regulated or lower (40):
- DBR1 (debranching RNA lariats 1)
- COPB2 (coat protein complex I subunit beta 2)
- ASS1 (argininosuccinate synthase 1)
- EGOT (eosinophil granule ontogeny transcript)
- SKP1 (S-phase kinase associated protein 1)
- KDSR (3-ketodihydrosphingosine reductase)
- CD1E (CD1e molecule)
- EVA1B (eva-1 homolog B)
- ADM (adrenomedullin)
- ATF7IP (activating transcription factor 7 interacting protein)
- ID4 (inhibitor of DNA binding 4)
- GAB2 (GRB2 associated binding protein 2)
- ATP6V1D (ATPase H+ transporting V1 subunit D)
- CFAP68 (cilia and flagella associated protein 68)
- CMAHP (cytidine monophospho-N-acetylneuraminic acid hydroxylase, pseudogene)
- HGF (hepatocyte growth factor)
- AAK1 (AP2 associated kinase 1)
- C11orf58 (chromosome 11 open reading frame 58)
- CYB5R2 (cytochrome b5 reductase 2)
- ARHGEF16 (Rho guanine nucleotide exchange factor 16)
- FGFR2 (fibroblast growth factor receptor 2)
- PRUNE1 (prune exopolyphosphatase 1)
- PPP1R15A (protein phosphatase 1 regulatory subunit 15A)
- CYB5R4 (cytochrome b5 reductase 4)
- CBLB (Cbl proto-oncogene B)
- EGFR (epidermal growth factor receptor)
- WHRN (whirlin)
- NUP133 (nucleoporin 133)
- CTAG2 (cancer/testis antigen 2)
- MAPKBP1 (mitogen-activated protein kinase binding protein 1)
- ALPL (alkaline phosphatase, biomineralization associated)
- LSR (lipolysis stimulated lipoprotein receptor)
- EYA2 (EYA transcriptional coactivator and phosphatase 2)
- ATP8A1 (ATPase phospholipid transporting 8A1)
- CRYBB1 (crystallin beta B1)
- TGFBR2 (transforming growth factor beta receptor 2)
- CHL1 (cell adhesion molecule L1 like)
- RPN1 (ribophorin I)
- DAAM2 (dishevelled associated activator of morphogenesis 2)
- ADSS2 (adenylosuccinate synthase 2)

Gene set: CPC006 HA1E 6H-menadione-10.0
